Organism: Mus musculus
Source: Enrichr library RNAseq Automatic GEO Signatures Mouse
Set type: genes differentially expressed between conditions of a GEO RNA-seq study

Up-regulated or higher (250):
Abca13, Abhd4, Ablim1, Aggf1, Agpat3, Akap12, Alpl, Alyref2, Amd1, Ap2a2, Aqp1, Arg2, Arhgap10, Arl13b, Arl4d, Atp11b, Atp2c1, Atp7b, Atp8a2, B4galt1, B4galt2, Bbs2, Bbs7, Bbs9, Bcl2,
Brca1, Cadm1, Card19, Ccdc126, Ccdc180, Ccdc24, Ccdc89, Ccn4, Cdan1, Cdr2, Cep164, Chst3, Cldn23, Cnga1, Cngb1, Coa7, Col19a1, Col4a3, Cpm, Csrp3, Cyb5r1, Cyth2, Dhrs3, Dleu7, Dnajc28,
Dpf3, Drd4, Dusp14, Rho, Ebpl, Eif4e3, Enox1, Epas1, Epb41l2, Esrrb, Ext1, Faim, Fam3c, Fam53b, Fhip1a, Fndc1, Frmpd1, Frmpd2, Fscn2, Gadd45a, Galnt10, Galnt4, Galnt7, Gas7, Glb1l2,
Glb1l3, Glp2r, Glt28d2, Gm10097, Gm10182, GM29236, Gm37240, Gm7546, Gna13, Gnat1, Gnb1, Gpsm2, Gramd2a, Grb10, Grip1, Grk1, Grtp1, Guca1b, Gucy2f, H1f2, H2bc6, Hcls1, Heatr5a, Hdc, Herc3,
Hipk3, Hirip3, Ints13, Irf7, Itpr2, Itsn2, Kcnb1, Kcnj14, Kif21b, Kif24, Klhl3, Knstrn, Kpna3, Nrl, Lmo1, Lrrc1, Lrrc2, Macir, Mars2, Marveld3, Mbnl1, Mcm10, Mef2c, Mettl3, Mknk1,
Mllt3, Mmd, Mok, Mpdz, Mpped2, Nadk2, Nbeal1, Ndrg1, Nfasc, Nim1k, Nipal1, Nr2e3, Nt5e, Nufip2, Nup35, Nxnl1, Optn, Osbpl8, Pak5, Pde6a, Pde6b, Pdia5, Pdzph1, Pex5l, Pfkfb2,
Pfkp, Pip4k2c, Pitpnm3, Pla2r1, Plcd3, Plekha2, Plekhf2, Plpp2, Poc1b, Polg2, Ppargc1b, Ppp1r42, Prkab1, Prkca, Proser2, Qars1, Rabgef1, Ranbp6, Rdh12, Reep6, Rgs9bp, Ric8b, Rnf207, Rp1, RP23-220F20.2,
RP23-253I14.4, Rps2-ps10, Rrp1b, Samd11, Samd15, Samd7, Scube2, Sdc3, Sgk1, Sh2d1a, Sik2, Slc16a6, Slc22a30, Slc24a1, Slc26a2, Slco4a1, Sntg2, Sp3, Sp4, Spata1, Spg7, Spry2, St3gal1, St6galnac5, St8sia1,
Stard7, Steap2, Stk17b, Stk35, Styx-ps, Susd3, Suv39h2, Syne3, Synpo2, Tacc2, Taf4b, Taok3, Tdrd7, Tet3, Thoc5, Timm44, Tln2, Tmem108, Tmem35a, Tnfaip3, Tnip2, Tnpo1, Trafd1, Trim36, Ttc39c,
Tub, Tyro3, Ubr2, Usp33, Usp6nl, Utp3, Wdr20, Wdr59, Wdr89, Ybx3, Ypel2, Zan, Zbtb5, Zbtb6, Zcchc3, Zfp36l2, Zfp433, Zfp472, Zfp597, Zfp871, Zfp960, Zfp961, Zfp97, Zfyve28, Zscan29

Down-regulated or lower (250):
1600014C10Rik, 4930447C04Rik, 4933415A04Rik, A930009A15Rik, A930018M24Rik, Abcb4, Abi3, Acbd6, Acsl3, Actl6b, Adcy2, Adrb1, Ampd2, Antxr2, Ap3m2, Apbb1, Hap1, Aplp1, App, Arhgdib, Arid5a, Arr3, Asic4, Asns, Asph,
Atp1b2, Atp6v0a1, Bcat1, Bmp15, Bub1b, Ca8, Cabp5, Cacna1h, Cadm3, Calu, Camk2b, Casp7, Ccdc136, Cckbr, Ccm2, Cdk6, Cdkl1, Cep170b, Chgb, Chn1, Chrnb4, Chst2, Ckb, Clca1, Clic4,
Clpb, Clstn1, Clstn3, Cltb, Clu, Cnga3, Cngb3, Cnn3, Cntn1, Cplx2, Cplx3, Crot, Crxos, Ctsz, Cyb561, Cyfip2, Ddhd2, Dhx32, Diras2, Dolpp1, Dph1, Dusp16, Dusp23, Dusp26, Dusp3,
E2f6, Ece1, Ednrb, Elapor2, Elovl2, Elovl5, Elovl6, Elovl7, Epha10, Ephx1, Ermap, Etv5, Eya1, Fabp7, Frmd3, Frmd6, Gabrb3, Gabrg2, Galns, Galnt13, Gem, Glo1, Gm4792, Gnat2, Gnb3,
Gngt2, Gpat3, Gpr162, Gsdme, Gulo, Gzmm, H2-D1, H2-K1, Harbi1, Hmgn3, Hpcal4, Hr, Hsph1, Igsf21, Igsf3, Ipo4, Jam3, Jup, Kcnab1, Kcne2, Kcng4, Kcnh6, Klhl4, Krt222, Lgr5,
Lhx4, Lzts1, Map6, Mapk4, Mcf2, Megf9, Mfng, Minar2, Moxd1, Mtus2, Nab1, Negr1, Nphs1, Nr4a1, Nrcam, Nrep, Nrn1l, Nrxn3, Olfm1, Opn1mw, Opn1sw, Osgep, Otop3, Otub1, Pacsin1,
Pals2, Parvb, Pcdhac2, Pde6c, Pde6h, Pdzd8, Pfkm, Pgs1, Pkia, Plaat1, Pld3, Plec, Plekhb2, Pls3, Pomt2, Ppfia2, Ppm1j, Ppm1k, Ppp1r3c, Prickle2, Prkacb, Prmt8, Prune2, Pygm, Qsox1,
Rab27b, Rcan1, Rd3l, Reep2, Rerg, Rgl3, Riox2, Rtl8a, Rtl8c, Rtn1, Rtn4rl1, Runx1t1, Rxrg, Sall3, Scg2, Scg3, Scrn1, Sdc2, Sgce, Sgpp2, Sh3bp4, Shank2, Shisal1, Six6, Slc18a2,
Slc1a2, Slc24a2, Slc24a4, Slc35h1, Slc38a1, Slc38a10, Slc60a1, Slc7a4, Slc8a3, Smim10l1, Smim14, Sncb, Snrpn, Speg, Sphkap, Sptb, Sqstm1, Sri, Stat1, Stat5b, Stmn3, Stn1, Stx7, Susd4, Sv2a,
Svip, Syngr3, Syp, Syt11, Tafa3, Tcaf1, Tceanc2, Tcta, Tex28, Tmem176b, Tmem26, Tmsb10, Tox, Trhde, Trim35, Trp53, Tspan9, Ttc9c, Ttyh2, Txndc5, Usp46, Vamp4, Wdr6, Wwc1, Zc3hav1

Gene list: Atac-Seq Adult Rods Cones GSE83312 1
Study: GSE83312
